Set: MCF7 RUCAPARIB 100NM 24H
Species: Homo sapiens
Database: Enrichr library Sciplex Drug Perturbation Signatures 2025
Set type: genes differentially expressed after treatment with a drug or compound
Resource: https://jaspar.elixir.no/

Up-regulated or higher (497):
SYTL2, CAPNS1, NOMO1, RFC3, SLCO3A1, VPS13D, SYT12, MYL12B, FAM222B, PTGES2, RPS14, GPBP1, XPO6, RPL5, RREB1, MACROD2, TPI1, ARFGEF2, ARSG, ANXA2, ATP5F1A, TFF1, TGFB2, MYBL2, TRIR,
SLC1A5, PTPRA, LY6E, RPS16, FBXO31, MDN1, BCL2, RPLP2, WARS1, MACROD1, LATS1, ZNRF1, MYCBP2, DNM2, PTPRE, PARD3B, PAAF1, CHRNA5, ATP5PB, TMEM267, DHCR7, PKIB, TSPAN31, ARHGAP5, OLA1,
ACTR3B, R3HCC1L, CHD8, RPL6, MRPL58, CADPS2, TTC8, IWS1, WNK1, PSPC1, PRR11, RCL1, NSUN6, PDIA6, EDF1, ZFC3H1, ARIH1, WDPCP, FUBP1, RDX, CBX5, EIF5AL1, PUS7, RTN4RL1, PRKCH,
ORC5, MAP3K11, NECTIN1, PI4KA, ATP5MF, NUP155, RBM39, KCTD20, USP11, RPL37, RPS3, MIB1, CUEDC1, YY1AP1, SH3D19, MXD1, HPCAL1, COL18A1, RAB40C, EEF1D, GALNT11, SET, AP2S1, ACTN1, NINL,
HELLS, LRRC75A, ASS1, RFX3, RND3, COX6C, MPP2, SLC43A2, PGK1, SLC22A15, HACD2, VAV2, JPT1, FLNA, DNAJC9, CYP1B1, IMMP2L, PA2G4, PPP1R1C, RPS19, DDX17, CCDC47, TUBB4B, RPL36, TMEM223,
ATAD2B, CEP192, MED23, RSU1, RPSA, S100A10, KIF23, ADD1, SULT2B1, RBMX, FREM2, AURKA, SOBP, HEATR5B, HSPA4, LRCH3, VPS35, PDS5B, VAMP8, VAPB, YTHDC2, SMCHD1, HM13, MISP, PCNX4,
PRDX5, TTC6, CPSF6, COA4, RTF2, ACADVL, SAMD12, RGS3, CHMP1A, CHCHD2, PPP1CA, PRKCA, PRRC2B, SPAG7, RPS25, YWHAZ, MMP16, PATJ, S100A11, RSL24D1, APOLD1, RPL29, VDAC1, CRIM1, THOC7,
ABR, ANKRD27, EIF1, ZNHIT1, RNF43, HIPK3, PRCC, EVL, CRK, PLK1, SEC24C, ARHGEF10L, GNA13, MAML2, GFOD1, RRM2, CDK13, SLC25A1, ASPM, RPS15A, TOGARAM1, SMURF2, SLC7A5, NAAA, PSMD2,
COX5B, SPIRE1, AP1G2, COX7A2, DYM, TFDP2, SACK1H, THBS1, PTPRG, DPP3, BLTP2, RPL37A, ABHD12, PRMT7, FCHSD2, DCTN4, PSMD6, DHRS7B, CD151, MAP2K2, KRT19, ZNF652, ETFA, SLC9A1, NIPSNAP1,
CCDC12, DSCAM, SHISA9, PLXNB2, GLB1, COPG1, DERL1, DPF2, CATSPERG, ABL1, PRPF8, XRCC6, BCCIP, COPA, INPP5A, NHSL1, MIGA2, PPIC, TOP6BL, SLC30A5, PCNX1, CHD1L, GGNBP2, STMN1, RBM14-RBM4,
PHGDH, DCAF12, GNPDA1, UBL4A, URGCP, DIP2B, CORO1C, DCAF6, OSGIN2, RPL35, SFXN5, METAP2, GTF2IRD1, PPP6R3, NHERF1, TOP2A, APMAP, SLC25A5, USP15, KDM5A, IGF1R, SEC16A, NIPSNAP2, JMY, ST3GAL2,
SERPINA2, RPL15, RPL19, CDYL2, CCDC85C, PCED1B, RPL23A, RAD9A, GABPB2, RPS6KB1, ABAT, XPO5, RHOBTB3, ACTG1, ATG7, FUCA2, LAMP2, RPL30, ABCC5, SLC4A10, TUBB, MTF2, SH2D3A, CDC25C, PEX7,
ATP2B4, ARL8B, RPL31, MYL6, AASDH, PSMD8, CCNB1, SLC44A1, GNB1, RNGTT, HNRNPR, VPS72, STAU1, BCAS3, SNX29, TRIM33, SCRN1, MAP3K20, HSPD1, LARP4, FNBP4, EEF1A2, ASF1B, POLG2, HOOK2,
GLI3, PRKCSH, RPL8, PANK2, ZNF280D, MAD1L1, GAPDH, PPM1B, NVL, MRPL13, SRSF4, EPB41L1, TUBD1, GPRC5A, NT5DC2, CYB5D2, PDXK, HAX1, WDR20, MAP4K4, AUP1, TRIM28, UQCRH, PIGL, PPP1R21,
SBF2, CACNA1C, LGALS12, TAF3, CCNK, DOCK1, ATP6V1G1, TANC2, PDLIM7, SH3RF1, TIMP2, RCOR1, KRT8, CDK18, RPS5, PRR14L, TCF7L1, TPT1, EAPP, COX6B1, AKAP8L, P3H4, COBLL1, NBEA, RPLP1,
LAMA5, RPL7A, TEX2, CCT7, ATXN7, EIF3H, LMBR1, RABGAP1L, STK4, ANKRD44, ACTN4, BRIP1, AKAP11, RBPJ, PSMA5, NAA35, TET3, PPDPF, RPS13, MTREX, AATF, NELFE, POTEF, RPS28, RBM28,
DTNB, CCDC159, SPINT1, STK38, VANGL1, SS18, SARS2, FOSL2, SMG6, RPL32, KDM2B, RPS29, MXD4, SLC6A14, GTF3C2, PMEPA1, PSMB5, CTSD, OGA, RPS21, LGALS3, DCLK1, BSG, MYL12A, VDAC2,
ERGIC1, LLGL2, NDUFA10, LAMP1, TUT7, PIAS1, SLC39A11, MRPL30, AMBRA1, CALCR, CLOCK, RPS17, PTPN3, TRIM37, RPS11, H3-3B, ECD, OSBPL10, DNAJC16, PARN, LYPD6, TFF3, RBPMS, ZNF500, KDM4B,
BICD1, PTK2, EDA, KRT80, KHSRP, PARP4, POM121, GDAP2, NDUFA2, ADCY8, SEC11A, NONO, PAPSS2, ZMYM1, EPHA6, ENO1, RPS18, CTCF, CLNS1A, PITPNA, SEPTIN9, YTHDF2, KRT18, ATXN7L1, WWOX,
TSEN2, PFN1, RPL18, RPL18A, SZRD1, MBNL1, ATOX1, SMYD2, EEF1B2, RARS1, ATE1, PRKAG2, CTNNA3, SAP130, RBBP5, RPS10, FHIP1A, RPL38, HNRNPU, TASP1, TSPYL1, JTB

Down-regulated or lower (499):
ABCA12, ABHD2, ACAP2, ACBD5, ADAR, ADCY1, ADGRG6, ADIPOR2, AGAP1, AGO2, AGR2, AHCTF1, AHCYL2, AHI1, AHNAK, AK1, AKAP9, ANKRD11, ANKRD17, ANKRD26, ANKRD50, ANKS1B, APPBP2, ARF3, ARFGEF1,
ARID4A, ARL15, ARL6IP6, ARPC2, ASCC3, ASH1L, ASXL2, ATAD2, ATF6B, ATG2B, ATMIN, ATOSA, ATP2A3, ATP5F1B, ATP6V0E1, ATP8B1, ATRX, ATXN1, ATXN2L, AVL9, B4GALT1, BASP1, BAZ1B, BIRC6, BLTP1,
BPTF, BRD4, BRI3BP, BRWD1, BTBD7, CAMTA1, CAPN8, CARMIL1, CC2D1A, CCAR1, CCDC125, CCNI, CCT3, CD276, CD59, CD63, CDR2, CDYL, CELSR1, CELSR2, CENPF, CEP350, CEP78, CERS6, CFAP44,
CHD4, CHD6, CHLSN, CHURC1, CLASP1, CLASRP, CLDN3, CLTA, CLTC, COL4A5, COP1, COX4I1, CPA6, CPSF3, CREBBP, CSDE1, CSE1L, CSNK1A1, CSNK2A2, CST3, CTBP2, CTNND2, CYB561, DARS1, DCAF5,
DCDC2, DDX6, DEK, DENND4A, DHX29, DIAPH1, DIAPH2, DICER1, DLC1, DLG1, DNAJC1, DNMBP, DOCK4, DSPP, DST, DTNA, EEA1, EEIG2, EIF2AK2, EIF3A, EIF3E, EIF4G1, EIF4G3, EIF5B, ELAPOR1,
ELP2, EMCN, EML4, EMP2, EP300, EPCAM, EPPK1, EPS15, ERBIN, ERC1, ERMP1, ESR1, ESRP1, EVI5, EXOC6B, EZR, FA2H, FAF2, FAM174B, FAM91A1, FBXO28, FBXW7, FKBP5, FOXP1, FRYL,
FUT8, GATA3, GATAD1, GFRA1, GIGYF2, GLG1, GLS2, GLYR1, GOLGA4, GOLGB1, GPATCH8, GPC6, GRB2, GRHL2, GSE1, GSN, GTF3C1, HAGH, HDGFL3, HECW2, HERC1, HIP1, HIPK1, HIPK2, HNRNPA2B1,
HS6ST1, HSP90AA1, ICA1, IDE, IFI27, IFI6, IGFBP5, ILF3, INPP4A, INPP4B, INTS1, IRS1, ITCH, ITGB1, ITPR2, JAK1, JARID2, JMJD1C, KATNIP, KDELR1, KDM2A, KDM3B, KDM6A, KHDRBS1, KIAA1671,
KIF16B, KIF20B, KLHDC10, KLHDC4, KLHL23, KMT2A, KMT2E, KPNA3, KPNB1, LARGE1, LARP1, LARP4B, LCORL, LDLR, LDLRAD4, LGALS3BP, LITAF, LPCAT1, LPGAT1, LRBA, LRIG1, LRP1B, LRRC58, MACC1, MACO1,
MAN1B1, MAP2K5, MAP3K2, MAP3K5, MAPK6, MARK3, MARVELD2, MAVS, MAZ, MBD5, MBTD1, MBTPS1, MCFD2, MCM9, MDM2, MED13, MGAT5, MIA3, MIS18BP1, MKI67, MLEC, MLLT10, MLPH, MLXIP, MORF4L1,
MPP7, MREG, MROH1, MTDH, MTG2, MTMR3, MTR, MTSS1, MYB, MYH9, MYO1B, MYO5C, MYO6, MYO9A, NCAPG2, NCOA3, NCOR1, NEBL, NEDD4L, NEK7, NF1, NOL10, NOS1AP, NOTCH3, NPEPPS,
NR2F2, NRDE2, NRIP1, NSD1, NSD3, NT5C2, NT5C3A, NUCB2, NUMA1, OGT, OPA3, OSBPL1A, OXR1, P4HB, PABPC1, PACS1, PAIP2, PAN3, PANK3, PARD3, PARD6B, PARP14, PCNT, PDAP1, PDE8A,
PDS5A, PDSS2, PHF14, PHLPP1, PIK3CA, PIK3R1, PIP4K2A, PITRM1, PKN2, PLCB1, PLXDC2, PPIG, PPM1D, PPM1H, PPP1R12A, PPP2R5C, PPP3CB, PRDM2, PRKG1, PRRC2C, PSME1, PTDSS1, PTEN, PTGES3, PTPN13,
PTPRF, PTTG1IP, PUM2, RAB11FIP1, RAB28, RAB31, RABGAP1, RALGAPA2, RALGPS2, RANBP17, RAPH1, RBBP6, RBL1, RBM15, RBM4, RBM6, RC3H1, RERE, REV3L, RFWD3, RFX2, RGS6, RMND1, RMND5B, RNF13,
RNF149, RPN1, RPS24, RTN3, SASH1, SCARB2, SDCCAG8, SELENOI, SEMA3C, SEMA4B, SENP5, SERINC5, SERPINA3, SETD3, SETD5, SETX, SH3BP5, SHLD2, SHOC2, SIPA1L1, SKIL, SLC24A3, SLC25A2, SLC25A24, SLC35E1,
SLC38A1, SLC39A6, SLC6A4, SLC7A2, SLC9A8, SMC4, SMIM44, SMYD3, SOS1, SOX4, SPATA13, SPATS2, SPECC1, SPIDR, SPOPL, SPPL2A, SPPL3, SPTBN1, SPTLC2, SPTSSB, SQLE, SRPK1, SRRM1, SRRM2, SRSF11,
STAT1, STRBP, STX12, STX16, SULF2, SUPT6H, SYDE2, SYNGAP1, SYTL5, TACC1, TAMM41, TBC1D1, TBC1D9, TBL1X, TBL1XR1, TCF7L2, TET2, TFRC, TGOLN2, THOC2, THRB, THSD4, TIAM1, TIMP3, TLE1,
TM2D1, TM9SF4, TMBIM4, TMBIM6, TMCC1, TMEM117, TMEM150C, TMEM161B, TMEM178B, TMEM181, TMEM192, TMEM245, TMEM64, TMOD3, TMTC2, TNKS2, TOMM20, TOP1, TOP2B, TPBG, TRAPPC8, TRAPPC9, TRIM24, TRIM56, TRPS1,
TSC22D2, TSR2, TTBK2, TTC17, TTC3, TTC7A, TUFM, TUG1, TULP4, UBP1, UBR2, UBR3, UBR5, USP14, USP22, USP32, USP34, USP48, USPL1, UVRAG, VAV3, WAC, WASF2, WDR26, WEE1,
WWC2, WWP1, XBP1, XIAP, XPOT, XRCC5, YAP1, YME1L1, ZBTB7A, ZC3HAV1, ZDHHC12, ZDHHC20, ZFHX3, ZFP36L1, ZFP36L2, ZKSCAN1, ZMYM2, ZMYND11, ZMYND8, ZNF106, ZNF277, ZNF292, ZNF791, ZSWIM6
